# BRD-K00551139

Organism: Homo sapiens
Source: Harmonizome dataset LINCS L1000 CMAP Chemical Perturbation Consensus Signatures
Set type: small molecule perturbation
Association: gene-small molecule associations by differential expression of gene following small molecule perturbation
Measurement: gene expression by L1000 assay

Increased expression (184):
NGFR, FLRT3, IL37, SH2D3C, NEU1, TIPARP, GOT1, ENDOD1, PROS1, PLA2G15, RNF5, RND1, PEG10, AAMDC, ABCA8, CHAC1, FBLN5, ANK2, NFIL3, DYRK3, BLK, ASS1, TMED5, EDNRB, SLC5A1,
ACSL4, SCGB1D2, ST6GALNAC5, WIPI1, CYB5R1, UGCG, NMNAT2, MTRR, IL36RN, CELF2, NEFM, UCHL3, RAB33B, BCKDHA, PPP1R15A, CTH, HADHB, MICU1, STK17A, SORT1, ICAM1, PREPL, CCNA1, OGFOD1, SEL1L,
MPZL1, KRT75, TSLIG3A, ARF1, CFB, ARPP21, SLC17A1, TAC1, HSPA6, PIGA, SCGB2A2, ENTPD7, IFI6, PIP4K2A, ACAT1, ATP6V1B1, PPP2CA, ATP2A2, DNAJC6, HABP4, ZNF222, BNIP3L, LCE2B, HAND1, RAP1GAP,
TNNT2, RNGTT, HERPUD1, MYH3, VPS8, TMEM41B, CDK7, DNAJB9, SARS1, DDX11, CBLB, BAMBI, CCNT1, PGRMC1, ACTA1, YPEL5, MOAP1, PRPH, WDR47, IL36G, ARMCX1, IL6ST, ASNS, PSG7, LY96,
FYN, PINLYP, SH2B3, MYOZ2, STAC, LGALS3BP, ZNF473, KLK7, HSPA4L, PSAT1, ARMCX3, GTF2B, NUP88, CCDC28A, DNAJC3, SELL, NQO2, SERPINI1, PAMR1, SGCE, RTN2, MAN2B2, CTR9, HLA-DQB2, CDKN2D,
GALNT10, MAP3K13, RNMT, PSEN2, ACSS3, NTRK1, TEX11, PTPRE, TEAD1, SPAG9, ATP1A3, SERPINA3, ITGA4, PRKAA1, ADAMTS1, DNASE1L3, COX6A1, PLAT, TSC1, HBEGF, NPC1, NAT1, TNNI1, LEPROTL1, TNNC2,
SARAF, GNG7, CLDN16, AGTR1, MMP10, HSPA12A, PTPN1, SGK1, IL33R, MLEC, KLHL24, PANX1, ATF3, FICD, NRIP1, MRAP, NECAP1, CLEC3B, MYL12A, TBCB, GOLPH3L, LHFPL6, SERPINB9, LAPTM5, RAB7A,
EPB41L3, TOMM20, LIN37, ERP44, CORO1A, HDAC5, C1orf50, ATP10D, TNFAIP3

Decreased expression (229):
GPR132 ZNF692 SLC25A6 COMT HOXD11 CSGALNACT1 MSL1 QTRT1 NXPH3 MUS81 ZBTB14 CEBPD ICE2 IPO8 TMED1 AGBL2 KIF18B KRT36 ACOT11 SLC26A10P PLEKHA2 KIF24 NPRL3 MYO5C TRMU
MKS1 PPP1R17 TXNRD2 LOC155060 KLHL22 DHX35 HTR1D PRKD3 DMP1 HIRA FUT9 FOXG1 POLI GEMIN4 KRI1 IDUA CBFA2T2 MMP14 FAM120C HOXA10 TCF12 NINL KAT2A PAXIP1 MEPE
DENND4C SCMH1 DLK2 FAM153A B4GALNT1 OLIG2 LAMA5 SLC29A1 CCT8L2 MORC2 RAD54L2 OSBP2 MZT2A EDN2 KEAP1 SRRM2 SETDB1 NEIL1 MRPS14 WDR73 ACR RHOT2 OPLAH KCNJ10 POLM
DTX2 UBE2E3 LUC7L SNRPD3 PACSIN3 SPDL1 POLE ZNF221 MST1 BMP8A TMEM186 KNOP1 INTS1 TLE2 UCKL1 RFX7 MCM3 PRR11 PARP16 CPSF1 PDE9A CBX6 SLC19A1 NSUN5P1 TFAP4
HOXA11 CHAF1B TIA1 ANKH MCM3AP-AS1 KLHL23 SMARCB1 IL12B TMEM147-AS1 PERP ANP32A KLF3-AS1 NETO2 SMARCE1 RGS13 KCNN2 PTPRJ ZBED1 DEPDC5 TMEM134 PHF10 PATJ KIF13A ADCY6 APOL5
NPHP4 CCL18 ANP32B RAD52 PDLIM7 PGM5 AP4M1 FLNA CYP4F3 NIF3L1 C11orf71 NLRX1 PCNP PLCG1 DDX46 ZNF117 ZNF205-AS1 THOC5 ARHGEF10L RCC1L MTCL2 WDR82 TPTE EIF4ENIF1 CEP68
PRMT2 JADE2 CARD14 PAX9 AGPAT3 EPB41L1 PLA2R1 PAQR4 FIRRM BRWD1 BAG2 PALB2 SLC25A10 ESPL1 ZNF282 MRM1 CRYGB MRM2 LGSN PLEC PES1 ZNF74 EMSY POLR1E TTC31
ALDH1L1 GDF9 LRRC14 PRTN3 TRMT2A DPY19L2P2 ERCC3 SLC7A4 RIBC2 CLK2 DNAJB12 RUFY1 TFDP1 IFT81 IFT38 PAX6 ACTR8 MCRS1 TUG1 ZBBX DYNLT1 AGTR2 GOLGA8A ZNF696 POMZP3
PBX1 SEMA6A ZNF500 TMEM177 CCDC85B SCRIB HMGN1 RBMX DSCR4 CTPS1 NRN1 IPO9 CEP290 PIDD1 CFAP43 ANGEL1 GJB5 LSM14B PAXBP1 CTDSP1 ZNF768 RAD23B E4F1 BRD1 RAB23
PPIL2 ATXN10 ZBTB25 RECQL4
